Screen: Cell-essential genes in SU-DHL-5
Species: Homo sapiens
Database: BioGRID ORCS
Description: Genes with a Scaled Bayesian Factor (BF) greater than 0 were identified as fitness genes (hits) for this cell line in this CRISPR screen. The modified BAGEL analysis computed gene-level BFs by the sgRNAs by averaging them instead of summing them. A 5% FDR threshold was used.
Cells: SU-DHL-5 (Diffuse Large B-cell Lymphoma Cell)
Setup: Timecourse, 14 Days
Phenotype: cell proliferation
Library: Human CRISPR Library v.1.1 (CRISPRn, knockout, Cas9)
Format: Pool, negative selection
Genes scored: 17995
Analysis: BAGEL
Hit criterion: Score.1 (Bayes Factor) > 0.0
Study: Behan FM (2019), PMID 30971826

Hits (1950):
TOP2A TONSL TBCB TBC1D3F SUMO2 SSU72 SRSF3 SRSF2 SPC24 SNRPF SNRPE SNRPD3 SNRPD1 SNRPA1 SMU1 PRELID3B SF3B5 SARS1 RRM1 RPS7 RPS4X RPS29 RPS28 RPS23 RPS15A
RPS15 RPS12 RPS11 RPL8 RPL7 RPL6 RPL5 RPL37A RPL36A RPL36 RPL34 RPL32 RPL3 RPL27A RPL26 RPL24 RPL23 RPL21 RPL18A RPL17 RPL13 RPL12 RPL10A RPF2 RPA2
RGPD6 RCL1 RBM17 RBBP4 RASA4 RANGAP1 RAN PUF60 PSMG4 PSMB3 PSMA6 PRPF38A PRPF19 PRMT1 PRELID1 PRAMEF6 PPWD1 PPP4C PPIL2 POLR3B POLR2K POLR2F POLD1 PNPT1 PLK4
PFDN2 PFDN1 PAK1IP1 PAFAH1B1 ORC6 LTO1 NUTF2 NUS1 NPIPA5 NOP58 NOP16 SNU13 NCBP1 CIAO3 NAA50 MDN1 LYRM4 LRR1 KRTAP5-10 KIF11 IMP3 IARS1 HSPA8 HNRNPL HMGCS1
H2BC21 H2BC7 H2BC3 HEATR1 GUK1 GTPBP4 GTF3C5 GPX4 RACK1 CIAO2B FAM86B1 EEF1A1 DTYMK DTL DHX9 DHFR DBR1 DAD1 CYB561A3 CSNK1A1 CSE1L COPS6 CFL1 CDIPT CDC27
CCT6A BIRC5 BCL2L2-PABPN1 AURKB ATP6V1A ATP6V0D1 ARPC4 ARMC7 ARL2 AP2M1 ANAPC10 ALG2 ALG1L1P ACTR2 ABCE1 YBX1 XAB2 WDR77 VPS28 VPS25 USP17L5 UBTF UBL5 UBE2M UBE2J2
UBA52 POLR1F TUBG1 TUBB GMPS EIF6 LUC7L3 RPS8 SKIC3 DARS1 RBM14 RBBP5 DDX20 SPOUT1 CPSF2 WDR18 DDOST DYNC1I2 TSLIG1 GRWD1 POLR2A PKMYT1 NUBP1 IDH3A EXOSC4
SF3B6 RRN3 RIOK1 CDS2 PSMB4 HNRNPU RPL14 PSMB6 ALG1 NCBP2 PGGT1B TRIAP1 RIOK2 PSMA5 EIF4A3 THOC2 POLR2B LAS1L ABCB7 PRPF38B LSM2 CDK9 UBE2I UTP4 MRPL21
RPS3 CENPC RPP21 PCNA LIAS RPL19 PSMA3 NUP85 DDX54 YRDC RAE1 WEE1 PFDN5 TTI1 PHB1 PFN1 CHM ADSL TRMT112 PSMG3 ANAPC1 TYMS RPA3 LONP1 GGPS1
EEF2 MAK16 KIN PSMA1 MBNL1 SRP54 OSGEP TSR2 SF1 ARIH1 BUB3 ERH GMPPB RFC2 KIF23 PRC1 NSF HNRNPK GPN2 RTCB ERCC3 POP5 CARS1 HSPE1 SRP19
EIF4E CKAP5 BRF1 VARS1 DHPS SOD1 VCP FPGS KIF14 RBMX EFTUD2 VDAC1 DHDDS XRN2 RPS27A ZNF705D RPP25L YARS1 SYK RPL31 RSL1D1 POLR2H RUVBL2 RPS21 NOL6
GNL3 GSS FARSB TAF1 U2AF2 GSPT1 POP1 RAD1 EIF1AX POLR3A RNF20 BRF2 CDIN1 SDHC RPL11 ACTB SMG6 HDAC1 IMPDH2 RPL30 LRP8 DENR SKIC2 RPA1 RHOA
SH3GL1 RCC1 EIF3I FEN1 CCT4 PAF1 MARCHF5 PPP2CA SEC13 RPL15 AP2S1 LCE2A PHB2 FNTB RPLP1 SEM1 H3C13 ZNG1C DHX35 SCAP QARS1 PSMA2 CENPA THOC5 SNRPD2
SDHD RPSA HNRNPA2B1 EIF4A1 PPA2 SCD MRPL47 POLR2C UPF2 EIF3B DDX5 TOP3A ACTR10 NARS1 RPS20 NUP50 VBP1 ANKLE2 CDC7 ISCU SF3B3 FARS2 CDC16 CENPW WDR33
SUPT16H INTS11 MCM7 SMC5 SF3A3 NIFK PPA1 TRMT5 CENPM EIF2S3 LSM5 COPB2 ATP6V0C LSM4 PAM16 WDR83 RRS1 CDC20 SMC6 OGT PCID2 CENPK LDLRAP1 CHMP2A TICRR
EIF5A CDC5L MRPL34 SRPK1 NUDT21 METTL16 NAPA CCNK ESPL1 PCYT1A TUBE1 XRCC6 LTV1 RTEL1 PSMC6 WDR25 GINS2 PPP1R8 GINS1 GATB TIMM13 CMPK1 TRNT1 TUBA1B PCBP1
CRNKL1 SEC61G PARS2 STRAP NHP2 COQ4 TUFM DLD ATP6V1E1 SLU7 GTF2A2 PSMA7 DDB1 USP5 FDXR RFC5 PRPF8 NUP160 TXNL4B COPS2 HDAC3 COPS5 ATP6V1H DKC1 SDE2
RACGAP1 TRMT61A PDCD5 MRTO4 CCT3 EPRS1 ATP6V1B2 DNAJA3 SNRNP200 CHEK1 TP53RK TPR ACLY POLR2G NSA2 POLR3F ZBTB35 MDM4 NMNAT1 DDX47 GTF2B EIF3F PWP2 CINP HSCB
WDR75 RPL23A MCM3AP BRIX1 GCSH HUS1 RPP38 PGD PSMD2 HAUS1 UBE2D3 RPLP2 PPIL4 NUP155 LSM3 ALDOA FANCI CCT8 MFN2 RFC4 MMS19 PSMD13 DHX15 CDC23 MRPL28
TOMM22 POLA2 CPSF3 PPCS WDR82 EXOSC3 SRBD1 TTC4 RBX1 MCM6 DUT AFG3L2 TRAPPC3 PES1 NUF2 PGS1 EIF2B4 EIF3D RPAP1 STX4 LARS1 RRP15 NHLRC2 POLR2E TTC1
POLRMT SMARCA5 HCFC1 ACTL6A DDX51 EIF3M GET3 DCTN3 ATP5PB RRP1 NELFCD GTF3C4 SEPSECS OPA1 FCF1 TELO2 NSL1 RAD17 BCAS2 TAF1C ILF2 PDPK1 POU2AF1 EIF2B5 PSMB2
LSG1 ELOB CLP1 MRPS18A WDR74 NAMPT LIG1 UFD1 DNM2 SARS2 CDC73 THG1L SNAPC2 TPI1 NCAPH2 EIF4G1 KPNB1 NOP53 INTS9 PSMC1 NMT1 TTC27 RPUSD4 MTREX SNRPB
PPIA PPAN UBA1 YJU2 HNRNPC CHAF1A ZNF587 SLC25A26 HJURP DMAP1 RPS14 NAA38 NOL9 ACTR6 NOB1 SAP30BP SPCS2 COX20 SACM1L SLC9B1 DAP3 U2AF1 LCE1E POMP RNGTT
RSL24D1 ATP5F1D CDK1 ELAC2 GEMIN6 KARS1 TAF6 NAPG TAF1A USP39 SNRPG PGK1 RPL22 MYH9 RPL27 SEC63 YJU2B IGBP1 MED6 CDC42 SMC4 RPL18 MRPL17 CMTR2 RPS6
CSTF3 NDRG3 RPN1 CDC37 SPDL1 CIAO1 MRPL57 FANCA RABGGTB LSM7 AFG2B MATR3 HAUS3 SLC35B1 PSMC3 MAD2L1 ISG20L2 MYC AQR CRCP BCS1L TIMM10 MAT2A RBBP8 SLC7A1
CDC123 ENY2 USP7 ATF6 UTP15 UTP20 DDX59 NDOR1 THOC3 RPS5 H2BC9 WARS1 DCPS NOC4L TUT1 COPA NOC2L TFRC ADSS2 UROD SF3A1 RPS9 FARSA DDX10 CCT2
EIF2B3 MLST8 RPS18 ATP6V1C1 MTG2 PTBP1 ATP5F1C GPN1 POLR2I HSP90B1 GNB1L DDX49 CPSF1 PTPMT1 RPS13 WDR7 CENPN KAT8 EXOSC9 TOP1 PWP1 GINS4 SRSF1 RPP14 UBA2
WDR43 PREB SKP1 MRPL41 GFPT1 LCE1A AMD1 UTP25 CHTF8 ARF6 FBXW11 MRPL55 RAD51 COPS8 SIN3A TRAPPC8 SART3 PSMC4 NPLOC4 EXOSC2 ALYREF MRPL11 RBM25 MCM2 FECH
SNAPC3 WDR70 PDCD11 EMC7 SS18L2 MZT1 SRSF7 INTS7 HSPD1 SAMM50 MARS1 RPE NCAPG2 NAA15 TRA2B FOCAD PFDN4 SSRP1 TAF1B SEPTIN6 NPM1 NCAPG GTF3C2 RMI1 H3C14
CPOX RFC3 UXT TPK1 MAD2L2 ISY1-RAB43 SNRNP27 RFK DYNC1H1 ERCC2 LIN52 MBTPS1 CCNH CSNK2B CTR9 RPL13A SMARCE1 BOP1 RHOQ NELFB RPL35 CTDP1 GCLC UTP6 ERVW-1
ANAPC2 SSX2 TTK AIRIM LSM11 ATIC MRPS25 GOLGA6A EIF3A PDRG1 SUPT6H FDX2 CDK7 CWC22 LY75-CD302 ATP6V1F SRP9 MRPS12 TARDBP MED31 DHX8 POLR2L TXNL4A UTP23 SOD2
RPL7A CFAP298 MRPS33 GATC SLC16A1 MRPL23 POLR1B GTF2H2C H2BC4 ATP6V1D NAT10 POLE MVD NOL8 DHX36 NOL7 MRPS10 UQCRFS1 RPL22L1 MRPL36 RAMAC RARS1 BUD23 MRPL53 CHCHD4
TAF10 MRPS14 DNAAF10 NEDD1 MIX23 ATP5MG NUBP2 GARS1 COX17 POLR1C MRPS34 PGAM4 NRBP1 SEH1L PSMD14 DNAJC11 POLR3C UQCRC2 EIF2B2 NUP98 MRPL50 PMF1 GPKOW DHODH RBBP6
NRF1 DDX21 AARS2 ISCA2 COX7B CTCF DNAJC8 EXOSC7 GEMIN7 MRPL38 HAUS7 IFITM3 MED11 NOP56 ILF3 XAGE3 RPS2 POP7 URI1 UTP11 DLST ELL MAX SDAD1 MCM4
CDC45 SDHB PCBP2 ISY1 UBE2T LETM1 GTF2E1 H2BC13 EMC1 DDX56 DDX27 NUP43 AHCTF1 TIMM44 WDHD1 SNAPC1 PRPF4 CHERP CNOT7 TBCA MRE11 RPL37 DOHH SUCLA2 TPT1
WDR3 SRP68 PSTK LDHA TPRKB CD79B PISD VCY RTF2 EEF1G COPZ1 GNL2 UROS NAA10 NARS2 SUPT4H1 CD19 EIF3J CNOT1 EXOC3 GDI2 URB2 FH PDCD7 PSMG1
CD27 ARHGAP11A FIS1 DDX18 DIS3 SRSF11 WDR12 TGS1 MVK AIFM2 NOPCHAP1 SRPRA APEX2 TRUB2 ELP3 ZBTB11 GRPEL1 TTC7A LCE1F DPY30 DHX37 RRM2 NOL10 POP4 ATP2B1
BARD1 FAM50A ANAPC5 PKM ZWINT MTHFD1 TRAPPC2 SUCLG1 TIMM29 ATP6AP1 TIMM9 DPH3 XRCC2 MRPL43 DNLZ TSFM MCM5 CHKA TUBGCP4 MFAP1 UBE2G2 ITSN2 CHAF1B PPP2R2A FDX1
RAB7A GTF3C3 PSMB7 GLRX5 YAE1 PNO1 MRPS21 MSTO1 FAM25A NOL12 ATP6V1G1 INTS4 CCDC32 AAMP SRRT ORC5 NIP7 HAUS6 SAP18 CRIPTO NVL RBM19 CCT7 KRTAP9-4 RRP9
TOPBP1 EIF3G RRAGC GPS1 ACTR3 MTPAP MRPS17 EPS15L1 MRPL39 PICALM RFT1 BCLAF1 U2SURP COX10 ACTR1A RICTOR CLASRP CHMP6 TRIM49D1 RMP64 EXOSC8 NUDC IQCB1 AHCY MMS22L
ATP1A1 THOC7 PTPA RPL35A SRPRB SRCAP NCAPD3 KRTAP5-11 POLD3 PHAX ELOC BAP1 DHFR2 KRTAP5-6 H2BC6 NOP14 GCLM TBL3 SPC25 MTBP DSN1 IMP4 MRPS6 ELP2 RPS24
TMEM258 SUPV3L1 RPL38 MRPS24 ANAPC4 XRCC5 CDK11A CHCHD3 ALG11 FANCD2 ZCCHC9 FIRRM SYMPK ZBTB7A INTS8 CYCS SPCS3 TUBA1C OIP5 PRDM10 TTI2 FANCC NUP153 TFB1M ATP5PD
PMF1-BGLAP SEPHS2 TFIP11 DSCC1 H2AC14 TUBGCP3 LARS2 ATP5F1A PSMA4 VPS37A POLA1 ZNG1A GABPA MTOR PNISR MRPL37 TRMT6 BCCIP RAD51C SKIC8 BMS1 PSMD3 TUBGCP6 GTF3A PPP1CB
KANSL2 MRPL52 HMGCR SCFD1 ABCF1 KRTAP5-1 RPL4 THAP5 HARS1 TSR1 TRRAP TEX10 FNTA TANGO6 TADA3 DCTN2 UPF1 SUDS3 PABPN1 ORC4 ATXN10 ZBTB17 NSMCE3 FANCL EIF2S1
MPHOSPH6 SCLY TXNDC9 CLNS1A SYS1 MCRS1 PTTG1 SKAP2 TOMM20 GNL3L UBB RPN2 GYPE ZPR1 TMA16 CCT5 TXN USP36 MRPS18C FBL SNRNP70 FIP1L1 RNPS1 PSMD6 729574
YY1 PNKP UBE2C RINT1 ZNF91 OXSM MED21 OGDH TOMM70 XPO1 RNF113A POLR2D RABGGTA DGCR8 MRPL10 MRPL14 RPP40 HBS1L SBDS DDX52 HAUS2 SMC3 ATP6AP2 GMNN TRAIP
EEF1B2 GTF2A1 POLR3E INO80 ECD AFG2A PSMD11 MMGT1 INTS3 ARFRP1 SNW1 CRLS1 DOLK ZNF407 HYPK TXNRD1 TNPO3 GEMIN5 PPIAL4G PSMB5 POLD2 KCNQ5 ARHGAP11B TUBGCP5 CNOT4
POTEJ RFWD3 GAK PRPF18 TAF6L TRAPPC11 DPAGT1 PRPF39 EWSR1 PRPF40A MED28 TSEN34 CHMP3 DDX46 POLG2 CCNA2 SF3A2 TRPM7 FAM32A MRPL20 MRPS35 EIF3C PYROXD1 MRPL48 DDX6
SSB ZNF431 TFB2M ZRSR2 RPAP2 EIF3L KCMF1 PRPF6 TPX2 PA2G4 RTTN SNAPC4 RAD9A LILRA6 THOC1 TAF13 NDC1 TARS1 OCIAD1 EXOC6 SLF1 H2BC8 CDC6 WDR5 VPS29
HEMK2 TAF7 SF3B2 BCL6 TBCD CIRSR MEPCE MRPL24 UTP14A SKA1 ADIPOR2 SUGP1 ISCA1 NEDD8 DNMT1 ESF1 EXOC2 PPP2R1A COPB1 REV3L COX7C FAF2 HINFP SENP6 RAB10
ATP6V0B FLII EZH2 METTL14 SPRING1 RNMT STXBP3 MGAT1 HMGA1 EIF5B RAD21 PPIE CDK6 MRPL30 ACIN1 DDX55 TAF12 EXOC8 NMD3 TMA7 TUBGCP2 MIOS MRPL27 CDAN1 AATF
SYF2 GGTLC2 LIPT1 LRPPRC MPHOSPH10 CLDN6 PTMA PDE11A NUP88 RBMX2 LSM10 WDR24 PRIM1 WAC CDCA8 DHX16 EIF1 MCM3 NONO IPO9 ZNF143 CEBPZ ZNF335 TRIM61 MASTL
MRPL35 ADAT2 STK11 LCN1 MRPS27 MRPS28 TRIM48 MT1E EXOSC5 KCTD9 NAA20 CIP2A MED27 AK2 GBF1 WDR48 FAM76A CTDNEP1 NSMCE4A SMS RBM48 MED4 NDUFA13 MRPL44 RELB
FXN COX5B POM121C ALG13 AZGP1 YTHDF2 ASCC3 IMMT ALG14 ATP6AP1L CHORDC1 PRR13 DEFB103B VIRMA ARGLU1 RTRAF TARS2 ZNHIT6 PTMS SMG5 CRIPT NCAPH UBAP1 KIF4A XPO5
NFE2L3 METTL17 DAXX PRAMEF22 TRAPPC1 PTPN11 SMARCB1 VMA21 XCL1 EFR3A DDX41 CDT1 GEN1 FAR2 H2AJ COX4I1 TAF2 NFYC NSMCE2 GGTLC1 GEMIN4 MT1B SRF NSUN4 ZNF98
H2BC15 ZNF574 IPO11 HAUS5 TAF1D MCL1 RBMXL1 UQCRC1 MAD2L1BP TVP23C BANF1 NUP133 CMTM6 EIF3CL PNN OTOP1 JPT1 PPCDC VCX CNEP1R1 GTF3C1 MOB1B STN1 GEMIN2 E4F1
ARNT ELP1 UQCRQ TMX2 EMC2 RRP7A ADAT3 SLC7A11 SLC25A38 DEFB129 ARPP19 NRBF2 EIF5AL1 EED DHX33 SPRTN FANCB COMMD3 EP300 NUCB2 HNRNPA1 NELFE GOSR2 PPP6C PSMD12
SLC25A19 NGRN CFAP20 SNRNP35 MRPS11 URB1 KRTAP5-5 KGD4 RBM8A INCENP MRPL16 MED30 SFPQ TERF1 OLA1 HTATSF1 NSMCE1 SETD1A EBF1 NFU1 TOMM40 RAB14 DDX28 CSTF2 MRPS26
SLX4 GTF2E2 SLC39A7 RPF1 LAGE3 SLBP PFDN6 CS DRG1 NRDE2 RPS10 LAMTOR2 MAPK9 KRTAP19-6 ESS2 LSM12 COX19 KRTAP21-1 ARPC2 GLS TTC19 DDX24 MBTPS2 SEC61B EIF5
ATP2A2 LIN54 DNAJC17 GTF2F1 PTPN23 SMNDC1 STX18 TEDC1 NKAP RPL28 LIPT2 AGAP6 FANCE HLA-DRB1 DUXA NDC80 MRPL45 POLR1D NDUFC2-KCTD14 BTAF1 BUB1 MTG1 GINS3 ZCRB1 TUBG2
SNX13 GTF2H2 ARCN1 GAPDH SF3B4 LPCAT3 CTAG1B MEF2B COA5 IFTAP RPL7L1 RBSN NGDN RPLP0 PLA2G10 RPL26L1 CMC1 RPP30 SUGT1 ZNF217 CIAPIN1 TMEM183A TRNAU1AP TMEM41B PMM2
YWHAE DROSHA CD8B CUL3 DR1 UGP2 SNRNP25 VMA22 PPP1R11 GEMIN8 TFAM DDX39B TCP1 UAP1 GTF2H1 VPS72 SDHA CLSPN DNM1L DCTN5 ZNF443 GFM1 GTF2F2 FAM86C1P POLR1E
MRPL15 RANBP1 SEC62 KIAA1143 POLR1H PELP1 SLC25A5 CEPT1 MTCH2 UBE2V1 DEFB105B SINHCAF SPDYE1 EIF2S2 CHD4 MCMBP POLE2 BUB1B POTEI LCE2C COPS4 POTEE LCE2D CCDC86 CXCL2
SLIRP UQCC3 RWDD4 ATRIP TSEN2 ZNF69 DNTTIP2 BUD31 UQCRB ANAPC11 ATP5PO PGM3 RNPC3 ZNF236 ARL4A ZC3H3 SRFBP1 DEFB4B TAMM41 ANKRD40 CASTOR3P NAE1 TEDC2 HNRNPM SUMO1
EGR2 SLC25A1 VCX2 EIF3E CLTA PCF11 NUP214 DDA1 DUSP12 METTL1 HENMT1 CD3D MRPS5 FRG2C IPO13 FAM204A DBF4 UBE2NL MYBBP1A WARS2 H2BC26 SOFU1 CLEC18B KPNA2 SUPT20H
KRABD4 GABPB1 KRTAP10-12 RAB1B ARHGAP19 LEO1 SUZ12 KANSL3 FCGR1A RNF11 CRCT1 MRPL32 VPS35 NELFA HIGD2A CCDC77 MCAT YARS2 USPL1 KRR1 PARP15 CCAR1 LSM6 LCE2B CTNNBL1
RBM22 EMC3 HYOU1 DSCR4 TACC3 MCPH1 ANLN GAPVD1 SLC4A7 NAA25 GET4 BACC1 SNRNP48 ZNF559 MYOT GBP5 MCM10 ZNF273 CYB5B GTF2IRD2B SASS6 SNRNP40 UBA3 CAP1 HCCS
VPS16 CDC40 DEXI ACACA WDR36 SNRPC DAZAP1 UBE2K DAP AK4 ANP32B FSAF1 WDR55 AKT2 MED29 RAB6C NXF2B ARL8B THRAP3 MINDY1 TBL1XR1 CDC26 SPANXN2 CCDC144NL PRKACA
TSEN54 SCGB1C1 CMTR1 AKR1B15 KMT2D RBM28 NDUFB3 SNUPN KRT81 BET1 MPPE1 SHQ1 TWF1 BRD2 GTF2IRD2 ARRB1 MEIG1 FXYD6 CIMAP3 PNMA6A SNAPC5 ZNF492 TM2D3 UTP18 DDX3X
SPRR1B RCE1 ATP1B3 LIMS3 CD81 HSPA5 CAND1 POLR1A INTS13 CCDC90B PPP1R10 MIS18BP1 NIT2 FAM91A1 BNIP1 LTF CXXC1 AZIN1 BTF3 PGAM1 NUDCD3 PABPC1 PLAC1 INTS1 CTU1
PRAMEF5 HSD17B10 TSEN15 FAAP100 PIN4 NOLC1 PITRM1 TRAPPC5 SELENOW RPL36AL STX12 MYB PPP2R5E ELF2 ARF3 GTF2H3 FAM216B COX6C DIS3L PSMB1 TBC1D31 PPP1R14B TMEM68 NUTM2F MIS12
RPTOR DDIAS AVEN TMEM230 VHL ACSL4 IFNL2 NUMA1 MPRIP LRRIQ1 SMG1 TBCE TCF3 CCDC144A HNRNPH1 EIF4H TADA2B FAM168A RCOR1 IARS2 APC UBE3D DPPA3 NUP54 INTS10
NAA35 CHUK ABT1 EP400 AGTR2 MRPS31 MRPL46 MRM2 TRMT10C KRTAP12-4 PALMD EIF3H NPAT GPHRA TAF5L CFDP1 TIMM22 COMMD5 BSPH1 SWAP70 RASA4B PFAS SUMO4 RMP24 HAUS8
SLC20A1 NMI CSF3 ARHGEF35 PUM3 AMBRA1 MYL12A TKT DHX38 PLRG1 CDIP1 MRPL3 SMAGP MRPL33 P2RY10 CPSF4 MRPS22 DCLK3 MED10 SMC1A R3HDM1 PMPCB PIK3C3 RHEB CWC25
MAU2 NDUFA5 CEP44 KAT5 BRD8 NAA30 ATP5MGL PGBD3 RPS19 AP1S2 CIT ZC3H8 ARF4 G3BP2 MRPL13 HMGN2 SPCS1 KIDINS220 AAGAB ZNF281 CYP2C9 SMARCD1 HNRNPA1L2 KRTAP4-11 SAFB
CYC1 IFNA4 ASH2L CCDC59 FAM181A RASD2 RNF145 GNB1 PAXBP1 CACTIN VPS51 CEP55 RAB35 ERCC4 SNF8 HIGD1A SEL1L WNK1 MMAA PSAT1 VPS41 ETNK1 FEZ1 AK6 BNIP3
PSMD1 EFL1 CHST11 UBE2L3 POLR1G TGIF2 ORC1 H2BC11 BANP MRPL12 CENPI PDCL3 PCNP GPC2 PPAN-P2RY11 FRG2B LIN9 MTERF4 TAF8 CENPL PLK1 BRMS1L USP10 KLRC2 XRCC3
NOP2 RBM42 SVBP TADA1 DEFB128 MRPL54 PHF5A ERCC1 H3C11 MST1 MED17 GATAD2A H3-4 ENTPD7 CORO6 FCGR1BP GADD45GIP1 IL12A ZNF468 MUL1 CTBP1 RFC1 AURKAIP1 METTL5 HIKESHI
